GSE146982 3 V 6 METFORMIN HUMAN
Homo sapiens, Enrichr library RummaGEO DrugPerturbations 2025

Study: GSE146982
Set type: genes differentially expressed after treatment with a drug or compound
Resource: https://rummageo.com/

Up-regulated or higher (1594):
EXO1, MPZ, FOSB, POLR1A, CEP192, BMP4, CLDN2, CCDC71L, CCDC88A, ARL6, CPSF3, SFXN5, ARV1, RFC5, FAT1, TRAPPC1, POFUT1, PLK1, ROBO1, TTL, ARHGEF25, PPP1R16A, STIL, FAM111A, DGCR2,
ZNF37A, MRTFA, ZNF518A, NOX1, HNRNPA2B1, BLM, TKFC, EGFR, NUP133, RACGAP1, ACTR2, PCED1B, CLIP1, RNF216, ZNF839, APPL1, HMGB1, MALL, ABR, TTC5, FANCA, SDC1, COL7A1, ZNF655, MAPKAP1,
SYNCRIP, TXNRD1, TCTN1, PLPP6, SPPL2A, GOPC, ARF3, STIP1, JAM3, ZBED8, SHCBP1, BMAL2, ZNF469, NDUFS1, HS2ST1, CLCN3, SLC16A13, CIP2A, TBCD, MCM8, CKAP5, GTF2I, PTMS, GFRA1, BRCC3,
ATP11A, BAZ1B, SH2D4A, KIF1B, BIRC5, TCEANC2, SUMO2, PDS5B, CBX2, H2AX, KIF20B, GINS3, ABCC1, CADM1, MYO19, MTNAP1, MBD4, ASF1B, TXN2, SYNPO2, L3HYPDH, MEGF6, VGLL3, HTATSF1, UBL3,
PA2G4, CCNB1, SLC35B4, STEAP1, IDE, TNS2, SIRT5, PPHLN1, FOS, ZNF181, ADCY8, CYP4F11, EXOC6B, CCDC97, FANCL, FIGNL1, CSTF3, ANXA2, FBN2, SLC16A3, CMPK2, HSPA2, IFT27, AGL, SPIN3,
UNC5CL, LMAN2L, ZNF514, TCF19, PRRC2A, DNASE1, IMPA2, CYBC1, CREB3L2, AKT1, PCYOX1, ROCK2, UPRT, ACAP3, ENO1, DEPDC1B, CEP250, TM4SF4, IQGAP2, C1QTNF1, AARS2, CCDC191, RBMS3, GALNT18, PDAP1,
TBC1D9B, C2CD3, WFS1, NRG1, HSD17B10, UNG, SLCO2B1, GPAT3, AAAS, TBCK, DOCK5, CENPX, FKBP5, DCAF8, GCA, C1QTNF6, SEPTIN2, LFNG, TK1, CALM3, RPGRIP1L, SMARCC2, MFGE8, CEP41, ZCCHC24,
USP5, MRPS7, OGFOD3, ZNF789, DMAP1, EFNB2, ALG8, APH1B, ZBTB45, MMAB, SNX4, THEM4, AIFM1, FEN1, EFTUD2, BUB1, SYNM, KIAA1549L, CEBPZOS, BAMBI, PTGR3, GPD2, CCNB2, MBLAC2, CLSPN,
RNF213, MESD, RUMY3, MXD3, MYBBP1A, ZBED1, SLC30A9, SNX19, KIAA0586, MTR, SMC4, MTERF2, SLC25A46, HMGB2, FOCAD, ASPM, JPT2, SRP9, NCLN, ARNT2, PROSER3, PRKACB, OSBPL9, RHBDL3, HEMK2,
WASHC5, TCTN2, MAVS, ASPH, LMO7, ERBIN, ABCC4, ATP9A, TGFBR2, ZNF488, FURIN, NOC4L, TUBGCP3, ITPR2, ANP32E, PITPNA, PARP9, RNF43, INHBB, PARVA, ORC3, CHAF1B, IL1R1, STRIP2, VPS16,
TMCO6, HNRNPK, SIRT3, RPTOR, LDLRAP1, TTC9, ADAMTS10, WRAP53, TRIM56, ENTPD5, GGPS1, SLC12A2, ATRIP, ZNF75D, CRYZ, ANTXR1, SFRP4, TARS2, CDPF1, PLEKHG4, PDK3, NXPE3, ZNF444, GLYR1, SLC33A2,
DLG1, MGAT5B, ARHGEF12, CCDC80, SLC35C1, OLFML2A, MSN, ABLIM3, TOR1A, CDCA3, H6PD, SLC30A6, TYMS, STIM2, EYA4, EYA2, HLTF, PITX1, RARB, C21orf58, DTD2, SFXN3, VWA1, SLC26A2, S100A3,
HAVCR1, PRKAR1B, NCOA2, DIAPH1, H3C13, ITGA6, AKR1B10, TSHZ1, JMJD4, NFE2L3, PCYOX1L, CTR9, AASDHPPT, CARD8, CNKSR3, CKAP2, E2F7, CTC1, AGPAT1, KHK, SPTSSA, FUS, CUTC, FDPS, RMND5B,
SMC1A, MAGI3, AKT1S1, SMARCAD1, ABCC2, ZNF572, POLD3, INCENP, TAF1C, RAB33B, HMGN2, CHD1L, CYP2U1, CUL4A, PCNA, GEN1, CBX5, HSPA12A, TOR1B, ATP13A2, CDC42EP4, TMX1, C1S, TUBB4B, PTPN21,
NTRK3, SPCS3, LRIG1, C2orf68, SLC22A3, HRH2, BBS1, PXMP4, HDAC4, NXN, UBA1, TSFM, ERCC3, EGR1, MAP10, GNPAT, MRTFB, HNRNPA3, SMIM14, PSIP1, ERCC6L, CDC7, CDC45, SYNC, P2RY1,
TBC1D10B, RPS6KB1, TMEM175, GNPTAB, DEK, HSP90AA1, FLVCR2, ACOD1, RUVBL1, PTGR1, HUWE1, RRM1, EPB41L1, BTBD19, CSK, MAML3, GLI2, FAM111B, ARHGEF40, DYNLL1, TUBB4A, AGAP1, CENPO, FZD6, COL5A1,
SYNJ2BP, HS6ST1, PNPO, MOB1A, NALCN, BIVM, LGALS8, FASTKD1, C19orf12, MAST4, NRP1, FARSB, ABCB8, UGDH, RNF157, CSTF2, LMBR1, SHC1, H2BC5, NCAPD2, DEPDC1, BUB1B, DOCK1, PPIF, TM4SF18,
TSPYL4, ZNF638, CCNF, SORL1, TEAD1, COG4, TEDC1, ABCD1, PLCH1, C6orf120, CELSR3, LRRC14, AKR1C3, SKA2, DMTN, EIF5AL1, TSC2, NAV1, HERC2, GNG4, PHKB, TMEM92, ACSS1, MEIS3, GPAA1,
ORAI2, PPP3CA, POLD1, PIEZO1, PHACTR4, WDR7, FAM120AOS, REEP4, LYRM7, CEMIP2, TOP2A, SSX2IP, SLC71A2, GON7, NSF, SYNE1, CYB5R3, MANEA, LRRN2, TALDO1, KPNA2, APMAP, MEX3A, SLC40A1, ABCD3,
NDUFC2, TANGO6, TBC1D2B, TTC32, UBA2, ITGB1BP1, SZT2, HERC3, NCAPH, NRSN2, ERC1, SRSF5, TMX2, ACACA, DGKG, MED11, EHBP1, MVP, ENO3, CACNA2D1, FKBP7, CKAP2L, KIF4A, KNL1, ICE2,
HMBS, SULT1A1, NDC1, RBBP6, MYBL2, ALDH16A1, ADGRG6, KIF13A, TIMM23, PIMREG, SLC25A13, TMX3, LGSN, USP11, AGPS, PTP4A3, SIX5, VPS72, CCND1, MAGT1, TUG1, HDAC1, MUSK, EID1, TUBA1A,
MAP3K6, VPS52, RMI2, RBL1, DDX5, SLC16A2, TSNAX, PTCD2, CNNM1, GPX2, FBXO43, GALNT1, FZD2, LRCH4, ST3GAL2, TICRR, RNASEH2A, PACSIN2, PARP4, FAHD1, ZBTB38, GABRE, UXT, DND1, MEGF9,
OARD1, USP22, FZD8, SLC2A6, SF3B3, BRD8, TRMT2B, CLMB, NR2F1, SACK1H, ENOX2, PJA1, PPIP5K2, CLPX, NR3C1, NIPSNAP3A, EME1, AP1M2, HSD3B7, NETO2, KIF18B, RNF121, TRIOBP, SRGAP1, GLCE,
RRP7A, NNMT, APPL2, PLOD2, PLCE1, CNPY4, CKB, TMEM185B, ANXA4, MRPL16, IFT80, HAS2, PHYKPL, ZNF680, HSPG2, RECQL4, ACAD9, MCM3, SPHK2, OPN3, ZC3H4, TRAK2, RANBP1, TMEM106B, AGK,
GOLGA1, GAS2L3, BCKDK, ALCAM, MYO5C, CEP78, HEXD, SAYSD1, FOXM1, KCNK1, CPSF6, ZNF33B, VASH1, PPIL1, VAPB, DIAPH3, HIP1, SH3PXD2B, C1R, PEF1, ATL1, NRCAM, TM9SF2, MKKS, POLR3H,
CDKN3, HDGFL3, SNRNP25, RFX5, MAP3K21, KBTBD11, PYDC1, FANCD2, THOP1, UACA, FLNB, CYP24A1, DAG1, CDCA8, DNAJC6, PHF19, BRCA1, KRCC1, MTOR, CHMP6, NDC80, PSMD2, THOC6, IGSF3, NDST1,
HNRNPAB, ERLIN2, CHD4, CLN6, LNPEP, EPDR1, KLHDC7A, RIPK1, DNAJC8, HMMR, IKBKG, ZC2HC1A, PI4KA, AMMECR1, KIFC1, GCLC, COG8, PGAP3, STMN3, FLOT2, ZNF248, ALPK2, SLC7A5, EFR3B, IFT70B,
PGAM4, TRAF5, LRRC45, BMP8B, MCM4, CYREN, IFT74, TRAPPC12, MTCL1, OIP5, SRSF7, ANKRD28, AP5M1, SMOX, MYO9A, ALAD, AXL, MTUS1, TIPIN, NSMCE4A, SUOX, PI4K2B, DNAJC11, PMEPA1, GOLIM4,
PKP3, INTS2, KYNU, DRD1, ARL6IP1, SCGB1D1, CCNYL1, UBR7, IPO9, PCDHGC3, SOD1, UBE3B, TOP2B, RBP5, PDLIM5, INAVA, CASD1, MYO5A, TRMT6, TUBA1C, LPCAT1, MAP4K5, KCTD1, TUBA4A, MCM7,
KCNAB2, MRPS18A, TECR, LCMT2, DENND2B, CYTH1, SFPQ, PPP1R12A, TMEM209, NUP210, MTG1, SHMT1, H2AZ2, ACSL3, CREB3L4, MMD, ZNF510, SLC7A11, WDR44, HMGN1, BAHCC1, HNRNPM, TEP1, CENPI, PDHA1,
REEP3, ULK3, ZMPSTE24, BRIP1, PIGS, CHAC2, TSLIG3B, SLC35F3, PDK2, SPAG5, EIF4G2, ZNF827, UPF3A, SLC37A1, FKBP1A, GCLM, EOGT, PEX19, FBXL7, SPTB, CETN3, HILPDA, FBXL17, RNF123, CRIM1,
CAPZA1, ANLN, S100A4, MFSD1, KIF23, ARHGEF10, RALGAPA2, MEGF8, ANXA1, CNTNAP3, KIF14, MALT1, CEP126, TACR1, LACTB2, HJURP, B4GALNT1, GNG11, MAD1L1, RBBP7, TP53I3, ALDH3A1, MOGAT2, ATP7A, CDK5RAP2,
ABTB3, XPO1, TECPR2, TIMELESS, LAS1L, BICC1, TTPAL, AASS, TIGD6, NAMPT, RPS6KA3, WDR90, EDN1, KIAA0319, MDFIC, ALDH3B1, FUCA1, TEDC2, ACAD10, SRSF8, RPN2, SPOP, APLN, PABIR2, NUP188,
GYS1, TROAP, RBM26, ADGRA3, MRPS18C, TTF2, SNAPIN, CELSR2, DOCK9, CDC25C, SAMD9L, TACC3, HADH, ANKEF1, TBC1D24, NUF2, SSH2, PPP1CA, FRYL, SMAD1, IQGAP3, EIF4G3, ARHGEF39, ATP2A3, SELENBP1,
SLC48A1, TP53, FAM169A, HDAC3, CTTN, RPP25, NAP1L4, MEN1, SYT9, PAICS, E2F2, C6orf89, DNAAF5, STK25, RAB15, REEP5, STMN1, B3GALT5, PRKCI, CCDC77, WDR62, MEST, NBPF3, GPRASP2, NSD2,
DENND11, ANKS6, EZH2, DNA2, MLH3, TNS4, APBB1, ADAT1, GALNT10, IRS1, MCM5, EXOC7, COL16A1, LMNB2, GTSE1, KIF20A, DPYSL3, GYG2, CELSR1, NAT10, PRKD2, CAVIN2, RIC8A, UXS1, INKA2,
SETD7, RNF26, LTBP3, IGF2BP3, TRIM68, PARP1, DYNC2I2, GATD3, NDRG4, LRIF1, ABHD15, CHAF1A, TRIM44, PSMA4, UGGT1, UBTF, BRI3BP, TSPAN14, FBXO4, UBXN4, USP13, SEMA3A, CA8, ETV6, SPDL1,
MTERF1, ARB2A, ESCO2, IFT54, HOMEZ, ZZEF1, VCP, FTSJ3, CDC27, UHRF1, BRD7, ERAL1, ST8SIA4, P4HB, TRUB2, PLCB3, TRIP13, CLCN4, STAT6, CDK6, USP40, C1RL, WDR5B, APEX2, DPY19L1,
OBSL1, DLK2, QTGAL, CMTR1, FADS2, LLGL1, DLAT, GNAL, CDKN2C, HFE, PDXK, CNTROB, AP5B1, BPTF, SCFD2, SORT1, NAE1, MCRS1, PCDH18, SYNPO, ARHGAP11A, HNRNPUL1, SAPCD2, ALDH4A1, PSME3,
SLC2A1, GLDC, PTGFRN, FKTN, UBL4A, TRAPPC9, NASP, LRRC26, TMEM94, EWSR1, CYB561A3, IGFLR1, SYNDIG1, RPAP3, PRMT3, FOXRED2, OGDH, HPGD, SLC5A6, E2F8, ARHGAP18, NPLOC4, HKDC1, STK39, LYSMD4,
EIF4G1, RDX, GPSM2, NOP56, FIBP, CAAP1, SMIM29, SEPTIN10, CCR7, ABCG2, MDH1, SLIT3, CORO1C, SKIC8, RAD51AP1, TELO2, AKR1C1, INTS1, PDE3B, ZMYM4, HYCC1, ST6GAL2, POLD2, GPRIN1, CENPT,
NRP2, BRD3OS, AXIN2, PTCH1, LDAH, NCAPD3, SLF2, TASOR, TTLL10, NABP1, SCYL3, SESN3, THBS1, GABRB3, GNA12, PHF20L1, AGPAT3, MPHOSPH6, ZNF658, PCMTD2, PRPSAP2, TMEM223, CNDP2, SLC12A9, ZBTB42,
PRC1, DENND4A, PEAR1, PPIL2, SNX1, PTPRA, RSPH3, POLDIP2, HTRA1, DPP3, ZNF362, NT5E, PFN2, SLC9A8, HNF4G, DHX57, SELENOT, CCDC57, MKI67, FSTL4, NCBP1, MYO15B, DDX46, WDR88, LARP7,
NCAPG2, PDE10A, KCTD18, TBC1D14, CTDSP1, AP5S1, MACROH2A1, LYRM2, ZC3H7B, SNX29, CASTOR2, LASP1, NPY4R2, PYM1, TRANK1, P2RY6, PARN, RUVBL2, MSRB1, GRAMD1B, ALDH1A3, GNA11, KIF15, SRSF3, RASL11A,
HEATR3, STK38, LRP8, MYH10, SHKBP1, TPM3, PKN2, TUBB6, CPLX2, RHOBTB1, CRYBG3, PMVK, RBM47, NUSAP1, LRRK1, PTK2B, B4GALT6, LARS2, JMJD8, CHST14, CDH6, FASTK, MAGED1, PREX1, RIMKLA,
ZWILCH, GPC1, ETAA1, KIF22, DLGAP5, HPS6, IL6ST, GEMIN4, KAT14, CHD6, KIF3C, PCYT2, ANO5, LRRC37A2, NUP88, TFDP1, CASP8, UEVLD, SPATS2L, FIRRM, CDK16, HOXB6, CRMP1, OLFM1, DENND5B,
MYOF, IARS2, C5orf24, ELAC2, RHNO1, UBE2T, CDH2, VCL, KIF11, PAQR4, SLC16A5, PGK1, SLC25A24, PFAS, CPNE2, H2AZ1, ZNF780A, GNPDA1, CENPA, MLXIP, CEP20, IPO8, PPP4R3B, PPP1R10, BMPR1B,
AREG, DROSHA, DNMT1, NAA40, LANCL1, DLX4, CDC6, HAT1, MATCAP1, MAN1A2, ZNF12, MYORG, SLC37A3, PWWP3A, XPNPEP3, STARD7, DST, SLC16A6, SLC29A4, ACO1, CYB5B, MYLK, CDK2, CAPN2, MAP2K6,
KAT2B, AP1B1, MPG, SNX9, CCDC142, FAM217B, MRPS16, FANCI, DHFR, MYD88, INSL4, SUSD2, APBB3, GTF2IRD2B, NAGA, GABPB2, NUP85, NLRP2B, WARS1, PTPN13, CSF1, VRK1, SUPT16H, SRBD1, WDHD1,
NEK4, PRSS23, TLN2, CYP26B1, PDE4D, TCHP, MSH2, GNB4, CENPK, PBX1, LAMTOR1, PKIA, ANKRD18B, RASAL2, S1PR3, ITGB2, AURKA, UBE2D4, UROS, ELOVL2, OSBPL3, PLEKHA6, WWTR1, GLIPR2, TRMT1L,
TBC1D16, NDUFA2, RAB10, SLC1A4, ULK2, EIF2AK2, ZNF480, CHD8, ICMT, FAABTP, FRMD3, SRSF2, LANCL2, CYP2R1, ACACB, ZNF302, PBK, SMARCA5, ITSN1, SLC35F5, SOX2, PHB1, SLX4, RSPO3, PDE4B,
DIS3L, TARBP1, DCLRE1A, YWHAB, SLC38A7, ABCB6, TTR, NLRC5, MAD2L1, GET1, UBE3C, NCAPG, CDK1, XRCC2, WASHC4, AK7, GPD1, SENP6, TTYH3, AURKB, ZFP62, EBNA1BP2, YWHAQ, LGR4, ARFGAP2,
FECH, DCBLD1, SDHC, SGSM2, CENPF, TEX261, NUP205, ACP2, SACK1D, AP1G2, SNAP25, MED12, SPC25, RNF207, TACO1, TRIM14, RAI14, CAV1, SLC9D1, ZSCAN5A, VANGL1, EXTL2, ADAM19, PARG, SIRPA,
CPAP, FAM120B, ADSL, CUEDC1, CENPS-CORT, CNRIP1, POLA2, UNC13D, RASSF2, SETD4, RPS6KA6, LLGL2, POLE2, ATXN10, ZNF83, FLRT2, UBA3, INTS14, MELTF, EGLN1, PSMC5, CUL1, CHST15, BRCA2, SAMHD1,
PLSCR1, DCDC2, ZBED5, CHST12, CDC42EP3, ZNF281, CYP4F3, SLC25A10, SMAD6, MYO10, KLF12, DCTN1, TUBGCP5, MSRB3, IFT88, SCRIB, MOSPD3, SCNN1A, SLC25A23, CDC25A, PUS7L, STAG3, PEPD, CHURC1, ATP10A,
HGSNAT, CHAMP1, GINS2, HEYL, COPS7A, TTC27, PPP6R3, MORC4, CEP295, SKA3, POLR3B, DNAAF10, PPP2R1B, ANKRD18A, EMP2, TP53I11, RAD51, WDCP, PRR11, DSN1, PALS2, ACADSB, SYTL2, DHDDS, SPTBN2,
LMNB1, ATAD2, TMPO, EIF5, SKIDA1, AHCYL1, PARP14, WNT3, ANKRD17, BARD1, CCDC125, RAB34, ARHGAP10, GALNT2, SLC9A1, RRM2, ZNF107, TMTC4, EXOC2, PPP1R7, COL5A2, COMMD4, VPS33A, CLN5, PDE7B,
DKK1, CAPN1, GINS4, FBXO5, SCAF1, PNPT1, TAF2, LIMD2, TSPAN17, MRPL23, PNKD, CHTF8, CLTCL1, PTPRS, POLE, IFT81, RB1, OPLAH, SGO2, ANKRD36, FAM20C, TOX2, PRKDC, CYB5R5, WBP4,
CCT7, ABCB10, KRIT1, BRF1, KITLG, SLTM, TRAM1, GLI1, ARMC6, ACLY, CCNA2, RFT1, U2SURP, ADI1, MEIOC, MAGED4, TBC1D4, ZMYM3, KNTC1, ZMYND8, PUS7, POLK, ZKSCAN5, MIS18BP1, NRIP1,
EML1, ARPIN-AP3S2, TGFBI, ANAPC5, SLC6A17, SPC24, EHD3, OAS3, PPFIBP2, LPCAT3, PRPF31, ESPL1, LXN, LDHD, CA12, ZWINT, B9D1, ABCC5, CENPU, HMG20A, RBM12B, HYLS1, CDC42BPA, GLP2R, BCL7B,
ZFYVE16, ITPA, GTF2H3, KIF24, B3GALT6, MKS1, MCM6, TJP1, ANXA8L1, SFXN2, TTC31, PRDX1, GINS1, ANKRD44, C2CD2, TBX3, TDRKH, FAM20B, MCAT, SLC35A4, RFWD3, ZNF587B, PYCR3, TLN1, TIA1,
AP2M1, BMPR2, VAMP1, PTPN6, PSMC3, AKR1B1, SMARCC1, SLC38A10, MCM10, PCED1A, DARS2, ADCY9, TRIM6-TRIM34, MYLK2, ARAP3, PTTG1, SCAMP5, ECHS1, PROC, PTCD3, CACNA1H, MDGA1, SPTAN1, UBXN11, TP53BP1,
ADAM22, SMARCA2, IQCE, CENPH, SEMA4F, PHTF1, ITPRIPL2, DTYMK, IFT122, WDR70, ZSCAN29, VSIG10, ZNF512B, DZIP1, PARP12, TPX2, TPCN2, ZCCHC17, DNAJB12, CBR1, IKBKE, FGF13, MYO1E, ERGIC1, P3H4,
ATRX, TUBA1B, TRAM2, PSMD1, ANKFY1, CABLES1, B4GAT1, SAMD9, MELK, GIT2, APOBEC3B, CALM1, PIF1, DCBLD2, KIF2C, DAB2IP, APBB2, TNS3, KEAP1

Down-regulated or lower (1372):
AARS1, ABCB1, ABHD17C, ABHD4, ABI1, ABL2, ABTB1, ABTB2, ACBD3, ACSL4, ACVR1, ACVR1B, ACVR2B, ADGRG1, ADIPOR1, ADNP2, ADPRM, ADRM1, AEN, AFTPH, AGAP3, AGO2, AHCY, AHDC1, AHNAK2,
AHR, AK3, AKAP12, AKAP17A, AKIRIN1, AKR1C2, ALDH2, AMBRA1, AMMECR1L, ANKHD1, ANKRD13D, ANKZF1, ANO8, ANP32B, AOC2, AP1AR, APLP2, APP, AQP3, AREG, ARF1, ARHGAP19, ARHGAP5, ARHGDIA, ARHGEF2,
ARID3A, ARID3B, ARK2N, ARL4C, ARL5B, ARL8A, ARMC10, ARRDC2, ASAH1, ASB1, ASNS, ASPHD1, ASPNAT, ASS1, ATAD1, ATF4, ATF7, ATG101, ATG16L1, ATG4D, ATN1, ATP13A3, ATP1A4, ATP1B1, ATP5F1C,
ATP5MC2, ATP6AP2, ATP6V0E1, ATP6V1F, ATRNL1, ATXN1L, ATXN2L, AUH, AVPI1, AXIN1, AZIN1, B3GNT5, B4GALT3, B4GALT4, BAG1, BAG4, BAG6, BAHD1, BAIAP2L1, BAK1, BAX, BAZ2A, BBC3, BCAR1, BCAR3,
BCL2L1, BCL2L2, BCL3, BCL7A, BFAR, BICD2, BLMH, BLOC1S2, BLVRB, BMERB1, BMP6, BMP7, BNIP1, BNIP3L, BOD1, BRD1, BRD2, BRD4, BRF2, BRIP1, BRIX1, BRK1, BRSK1, BSDC1, BTBD10,
BTG1, BTG3, BTN2A1, BTN3A3, BUD31, BYSL, C12orf76, C15orf61, C1D, C1orf174, C1orf52, C1QL1, C3orf52, C5, C6orf136, CACNA1D, CACNB3, CALU, CAMK2G, CAMK2N1, CAMLG, CANX, CAPN12, CAPN15, CAPN5,
CAPN7, CAPZB, CARD10, CARNS1, CARS1, CASC3, CASTOR1, CBARP, CBX8, CCDC107, CCDC112, CCDC59, CCDC6, CCDC85B, CCDC9, CCNB1IP1, CCNG1, CCNG2, CCNH, CCNI, CCNT1, CCPG1, CCSAP, CCT2, CCT4,
CCT8, CD24, CD38, CD44, CD55, CD68, CD70, CDC25B, CDC34, CDC37L1, CDC42EP1, CDC42SE1, CDCA4, CDCP1, CDH24, CDK20, CDK7, CDK9, CDKN1B, CDKN2AIP, CDR2, CDR2L, CDV3, CDYL, CEBPB,
CEBPG, CELF1, CEMIP, CEP170B, CEP85L, CERS2, CERS6, CFAP97, CGRRF1, CHD1, CHMP1B, CHORDC1, CHST7, CIAO2B, CISH, CITED4, CLASRP, CLCF1, CLDND1, CLIC4, CLIP2, CLK3, CLN8, CMBL, CNBP,
CNNM2, CNOT3, CNTN1, COL12A1, COLEC11, COLGALT1, COPB1, COPS2, CORO2A, COX10, COX7A2L, CPEB2, CPEB4, CREBRF, CREG1, CRELD1, CRKL, CRLF3, CRTAP, CRTC2, CSDE1, CSGALNACT2, CSNK1E, CSNK1G3, CSNK2A2,
CSRNP2, CSTA, CSTF1, CTIF, CTNNA1, CTSB, CTSL, CTU1, CUL2, CUL4B, CXADR, CYBRD1, CYP51A1, CYRIB, CYSTM1, DAD1, DAND5, DAPK3, DCAKD, DCP2, DCTN4, DCUN1D3, DDA1, DDAH2, DDIT3,
DDIT4, DDX10, DDX19B, DDX39B, DDX3Y, DDX47, DDX56, DDX59, DEDD2, DENND4C, DESI2, DHCR7, DHPS, DHRS7, DHX15, DLGAP3, DLGAP4, DNAH14, DNAJA2, DNAJB1, DNAJB2, DNAJB9, DNAJC2, DNAJC25, DNAJC7,
DNASE2, DNM2, DOT1L, DPF2, DPH5, DPM3, DR1, DRAM2, DTX2, DUSP16, DUSP4, DUSP5, DVL1, DYRK1A, DYRK2, EAF1, ECSIT, EDA2R, EDEM1, EDIL3, EEF1A1, EEF1A2, EEF1D, EEF1G, EEF2,
EEIG1, EFNA1, EFNA3, EGFL7, EHD1, EIF1, EIF1B, EIF2A, EIF2S2, EIF2S3, EIF3A, EIF3D, EIF3E, EIF3F, EIF3G, EIF3H, EIF3I, EIF3L, EIF3M, EIF4A1, EIF4A2, EIF4B, EIF4EBP1, EIF4H, ELF3,
ELK4, ELL, ELL2, ELMO2, ELOA, ELP2, EMG1, EML2, ENTPD7, EPAS1, EPHA2, EPHB4, EREG, ERN1, ERP29, ERRFI1, ESRRA, ETF1, ETHE1, ETV3, ETV4, ETV5, EVA1B, EXOC4, EXTL3,
EZH1, EZR, F11R, F2R, FAM131A, FAM168A, FAM168B, FAM171B, FAM193B, FAM53C, FBL, FBLN1, FBRS, FBXO11, FBXO17, FBXO22, FBXO27, FBXO31, FBXO44, FBXO46, FBXW4, FBXW5, FCHO1, FDFT1, FDXR,
FEM1B, FEM1C, FGD6, FGFR1, FHIP2A, FHL2, FKBP10, FLCN, FLII, FLNA, FNBP1L, FNBP4, FNDC3B, FOSL1, FOSL2, FOXJ2, FOXJ3, FOXK1, FOXN2, FOXO3, FOXP4, FRMD4B, FSCN1, FSD1L, FXR1,
FXR2, FXYD2, FYB1, FYTTD1, GAB2, GABARAPL1, GABBR1, GAD1, GADD45A, GARRE1, GARS1, GATAD1, GATAD2B, GCC1, GCSAM, GDAP2, GDI1, GDI2, GFER, GFPT1, GGH, GGNBP2, GGT7, GIT1, GJA1,
GJD3, GKN1, GLB1, GLIPR1, GLIS2, GLRX, GLRX3, GNA13, GNAI3, GNPDA1, GOLGA2, GOLGA4, GOLGA7, GOLGA7B, GOLPH3L, GOLT1B, GPCPD1, GPR75-ASB3, GPRC5A, GPRC5B, GPX1, GPX4, GRAMD1A, GRB7, GRID1,
GRINA, GRPEL2, GSDMB, GSE1, GTF2E2, GTF2F1, GTF2IRD1, GYG1, GZMM, HABP4, HAPSTR1, HBEGF, HBP1, HCN2, HDAC5, HDLBP, HEATR5B, HEATR6, HEBP1, HEBP2, HECA, HERPUD1, HEXB, HIC2, HIF1A,
HLA-A, HLA-B, HLA-E, HMBOX1, HMGCR, HMGCS1, HNRNPF, HNRNPL, HNRNPLL, HSD17B11, HSD17B14, HSD17B4, HSF1, HSF2, HSPA13, HSPA5, HSPA9, HUS1, IAH1, ID3, IDI1, IER3, IFFO2, IFNGR1, IFRD1,
IFT20, IGBP1, IGFBP4, IGFN1, IL12A, IL18, ILKAP, IMP4, IMPA1, IMPDH2, INA, INAFM1, INF2, INO80B, INTS10, IP6K2, IPO7, IRAK1, IRAK2, IRF2BPL, IRGQ, IRS2, IRX2, ISCU, ISG20,
ISL2, IST1, ITGA10, ITGA3, ITGB1, ITM2C, ITPR3, ITPRID2, ITPRIP, ITSN2, JADE1, JAG1, JMJD6, JMY, JUND, KARS1, KCMF1, KCNH8, KDELR1, KDM3A, KDM5B, KDM5C, KDM6B, KDM7A, KHDC4,
KIAA1191, KIAA1671, KIF1C, KIF5B, KIFC3, KLF11, KLF13, KLF16, KLF2, KLF3, KLF9, KLHDC10, KLHL11, KLHL15, KLHL18, KLHL21, KLHL24, KLHL28, KMT5B, KPNA4, KRT10, KSR1, LACTB, LAMB1, LAMP2,
LARP6, LATS1, LATS2, LDLR, LEMD2, LENG8, LETMD1, LHFPL5, LIF, LIMD1, LIMS1, LITAF, LLGL1, LMAN1, LMCD1, LMNB2, LOC102724428, LONP1, LONRF1, LPCAT4, LPGAT1, LRATD2, LRFN4, LRIG2, LRP10,
LRP12, LRRC42, LRRC43, LRRC58, LRRC8A, LSM11, LSM12, LSM14B, LTA4H, LTAP1, LTBR, LUZP1, LYRM4, LYSMD1, LZTS2, LZTS3, M6PR, MAFF, MAFK, MAN2A1, MANBA, MAP1LC3B, MAP1S, MAP2K3, MAP2K7,
MAP3K10, MAP3K12, MAP3K2, MAPK6, MAPK8IP3, MAPKAPK2, MARF1, MARK2, MARK4, MBD6, MBOAT7, MCL1, MCRIP2, MEAF6, MECP2, MED10, MED28, MED8, MEF2D, METAP1, METTL9, MEX3C, MFHAS1, MFSD12, MICA,
MIDEAS, MIER3, MINDY2, MISP, MKNK2, MKRN1, MKRN2, MLLT10, MLLT3, MLXIPL, MMADHC, MMP14, MNT, MOGS, MORC3, MPHOSPH10, MPST, MRPL10, MRPL19, MRPL32, MRPL34, MRPL44, MRPS22, MRPS30, MSANTD3-TMEFF1,
MSANTD4, MSL1, MSMO1, MTA1, MTHFD2, MTMR14, MTMR3, MTMR4, MTPAP, MTSS2, MXD1, MXI1, MYADM, MYDGF, MYEOV, MYL12A, MYL12B, MYNN, MYRF, NAB2, NACA, NAP1L1, NCK1, NCOR2, NDEL1,
NDRG1, NDUFS4, NECTIN2, NEFL, NELFA, NEO1, NFE2L1, NFE2L2, NFKB2, NFKBIB, NFKBIE, NFKBIL1, NFYA, NGDN, NHERF2, NHSL3, NINJ1, NIPAL4, NIPBL, NISCH, NKRF, NMD3, NME1-NME2, NOA1, NOAZFP,
NOB1, NOL7, NOP10, NOP53, NOPCHAP1, NOTCH1, NPDC1, NPM1, NPR2, NR1D1, NR1D2, NR4A3, NRBF2, NSD3, NSFL1C, NSUN4, NT5DC3, NTPCR, NUAK2, NUFIP2, NXT1, OCLN, OGA, OGFRL1, OLA1,
OPTN, ORAI1, OSBPL2, OSER1, OSGIN2, OSTC, OTUD1, OTUD3, OTUD7B, OXR1, P4HA1, PABPC1, PABPC4, PACC1, PAK4, PALM2AKAP2, PAM16, PAQR5, PARD6B, PARP6, PATJ, PATL1, PAWR, PAXBP1, PCBP1,
PCBP2, PCGF2, PDCD2, PDE12, PDGFA, PDP2, PDRG1, PEA15, PELO, PER1, PERP, PEX5, PFDN2, PFKFB3, PFKP, PGM2L1, PGM3, PGPEP1, PHC1, PHF1, PHF13, PHF21A, PHF21B, PHF3, PHLDA1,
PHLPP2, PI4K2A, PIKFYVE, PIP4P1, PITPNC1, PITPNM1, PJA2, PKN1, PLA2G4A, PLAA, PLAU, PLAUR, PLCD3, PLD6, PLEKHA3, PLEKHA8, PLEKHG3, PLEKHH3, PLEKHM1, PLEKHM2, PLK3, PLPP2, PLPP5, PLXNA3, PMM1,
PNPLA2, POFUT2, POLD4, POLDIP3, POLG2, POLL, POLR1D, POLR2C, POLR3D, POLRMT, POU2F1, PPARG, PPARGC1B, PPIL4, PPM1A, PPM1G, PPP1CC, PPP1R13L, PPP1R15B, PPP1R18, PPP1R27, PPP1R3B, PPP2CB, PPP2R2A, PPP3CA,
PPP3R1, PPP4R2, PPRC1, PPTC7, PRAG1, PRCP, PRDX5, PRKAB2, PRKAG1, PRKAG2, PRKD2, PROCR, PROSER2, PRPF18, PRPF38B, PRPF39, PRRC1, PRTG, PRX, PSD3, PSMA6, PSMC6, PTBP1, PTEN, PTGS2,
PTP4A2, PTPN12, PTPN23, PTPRH, PTPRJ, PTPRM, PUS3, PVR, PWWP2B, PXMP2, PYCR1, R3HDM4, RAB11FIP5, RAB21, RAB32, RAB33B, RAB3A, RAB3GAP1, RAB3IL1, RAB5A, RAB5B, RAB6A, RAB8B, RAB9A, RABGGTB,
RACK1, RAD23B, RALA, RALGDS, RAP1GAP, RARA, RARG, RASSF1, RASSF3, RBCK1, RBM15, RBM22, RBM33, RBM38, RBPJ, RC3H1, RCOR2, RDH11, RELB, RELL1, RELT, REV1, RFFL, RFK, RGL2,
RGPD1, RGS17, RHEB, RHOA, RHOC, RHOF, RHOG, RHPN2, RILPL1, RIN1, RINT1, RIOK1, RIOK3, RIPK2, RLIM, RMP64, RNASE1, RNASEK, RND3, RNF11, RNF113A, RNF126, RNF14, RNF145, RNF168,
RNF187, RNF19A, RNF19B, RNF2, RNF215, RNF38, RNF41, RNF44, RNF7, RNPS1, RO60, RP9, RPAIN, RPF1, RPF2, RPL14, RPL5, RPL9, RPN1, RPS13, RPS19BP1, RPS25, RPS28, RPS29, RPS4X,
RPS4Y1, RPSA, RRAGC, RRAGD, RRAS, RSL1D1, RSL24D1, RTCA, RTRAF, RUBCN, RUNX1, RUNX3, SACK1G, SAFB2, SALL4, SAMD8, SAR1A, SARAF, SARS1, SAT2, SBDS, SBNO2, SCAF4, SCAF8, SCAMP1,
SCML1, SCRN1, SCYL1, SDC2, SDC4, SDE2, SDHD, SEC14L2, SEC24A, SEC24B, SEC31A, SEMA3F, SENP5, SEPTIN9, SERINC1, SERINC2, SERINC3, SERP1, SERPINI1, SESN1, SESN2, SET, SEZ6L2, SF3A1, SF3B1,
SF3B2, SFSWAP, SFT2D3, SFTPA2, SGCE, SH2B2, SH2B3, SH3GL1, SH3PXD2A, SH3RF1, SHC2, SIAH1, SIAH2, SINHCAF, SLC12A4, SLC16A4, SLC17A7, SLC25A25, SLC25A29, SLC25A3, SLC25A33, SLC25A37, SLC25A38, SLC25A5, SLC25A6,
SLC30A1, SLC35A2, SLC38A1, SLC39A14, SLC39A7, SLC49A4, SLC5A3, SLC71A1, SLC7A7, SLURP1, SMAD2, SMARCA4, SMG7, SMG9, SMIM15, SMIM26, SMIM29, SMIM44, SMNDC1, SMOX, SNAPC1, SNAPC2, SNN, SNURF, SNX27,
SNX3, SNX5, SOCS4, SOCS6, SOD2, SPAG9, SPATS2, SPRY2, SPTBN1, SPTY2D1, SQLE, SQSTM1, SREBF2, SRF, SRFBP1, SRPK2, SRSF4, SSR2, SSR3, ST3GAL1, ST3GAL5, ST6GALNAC4, STAG2, STC2, STIM1,
STK17A, STOM, STRN4, STT3A, STX1A, STX3, STX6, SULF2, SULT2B1, SUPT5H, SUSD6, SWAP70, SYF2, SYNGR2, SYS1, SYVN1, TAF1D, TAF3, TAF5L, TANK, TARS1, TATDN2, TAX1BP1, TBC1D10A, TBC1D10C,
TBC1D15, TBK1, TBKBP1, TCEA1, TCF20, TCIM, TCP11L2, TDRP, TEAD3, TENT4B, TERF2IP, TESK1, TFAP2A, TFAP2C, TFE3, TFPI, TFPI2, TGFB1, TGIF1, TGOLN2, THAP1, THEM6, THRA, THSD4, TIAL1,
TICAM1, TIMM44, TIMP2, TIPRL, TLE1, TM2D3, TM4SF1, TM9SF3, TMBIM1, TMBIM6, TMC6, TMED2, TMED3, TMED5, TMED7, TMEM11, TMEM120B, TMEM156, TMEM158, TMEM164, TMEM167B, TMEM178B, TMEM183A, TMEM258, TMEM259,
TMEM263, TMEM39A, TMEM51, TMEM63B, TMF1, TMUB1, TNFRSF10B, TNFRSF10C, TNFRSF12A, TNFRSF18, TNFRSF1A, TNIP1, TOB2, TOLLIP, TOM1L1, TOR4A, TP53BP2, TP53INP1, TPM4, TPPP, TPRA1, TPRG1L, TRAF4, TRAF6, TRIAP1,
TRIB3, TRIM11, TRIM13, TRIM23, TRIM25, TRIM3, TRIP10, TRMT61A, TSC22D2, TSC22D3, TTC7A, TTC9C, TUFT1, TUSC3, TVP23B, TVP23C-CDRT4, TWF1, TXLNG, TXNDC5, U2AF1, UAP1L1, UBALD1, UBAP1, UBC, UBE2D2,
UBE2D3, UBE2E2, UBE2I, UBE2Q2, UBE2R2, UBFD1, UBTD1, UBXN7, UFM1, UGCG, UGT1A7, UHMK1, UHRF2, UIMC1, UNC119, UNC13A, UNC93B1, UPF2, UPP1, USF1, USP15, USP3, USP36, USP9X, UTP14A,
UTP15, UTY, VAPA, VAT1, VCPKMT, VDAC2, VEGFA, VEZF1, VEZT, VIM, VLDLR, VPS37A, VPS37D, VTA1, WAC, WASF2, WASHC2A, WDFY1, WDR43, WDR45B, WDR48, WDR75, WHAMM, WIPF2, WRNIP1,
WSB2, XBP1, XPOT, YAP1, YARS1, YARS2, YBEY, YBX3, YEATS4, YES1, YKT6, YOD1, YPEL2, YPEL5, YRDC, YY1, ZBED6, ZBTB11, ZBTB25, ZBTB33, ZBTB34, ZBTB43, ZBTB49, ZBTB7A, ZC3H15,
ZDHHC18, ZDHHC24, ZDHHC7, ZDHHC9, ZEB1, ZFAND3, ZFP36L1, ZFP91, ZFPM1, ZFR, ZFTRAF1, ZFYVE1, ZGPAT, ZKSCAN8, ZMAT3, ZNF121, ZNF143, ZNF207, ZNF212, ZNF217, ZNF24, ZNF277, ZNF280C, ZNF296, ZNF331,
ZNF394, ZNF451, ZNF460, ZNF467, ZNF516, ZNF526, ZNF550, ZNF558, ZNF574, ZNF579, ZNF581, ZNF585A, ZNF592, ZNF598, ZNF699, ZNF787, ZNRD2, ZPR1, ZUP1, ZXDC, ZYG11B, ZYX
